# Genes With A Decrease Of EZH2 Binding In Their Promoter Regions In Corpus Callosum Of BN Vs BACHD Mice PMID31015293

Organism: Homo sapiens
Source: Enrichr library HDSigDB Human 2021
Set type: gene signatures collected for Huntington's disease research
Resource: https://www.hdinhd.org/

Genes (1224):
AANAT ABAT ABCA1 ABCA8 ABCC1 ABCC12 ABCC4 ABCC5 ABCC6 ABHD16A ABLIM1 ABLIM2 ABR ACAA1 ACACB ACBD4 ACCS ACCSL ACR ACSS1 ACTR10 ACTRT2 ADAM23 ADAM30 ADAM32
ADAM3A ADAM9 ADAMTS12 ADAMTS2 ADCY6 ADCY9 ADGRA1 ADGRB1 ADGRD1 ADIPOQ AFAP1 AFG1L AFG3L1P AGA AGGF1 AGO1 AIRE ALDH1L2 ALG6 ALG9 ALOX12B ALPK1 AMOTL1 AMPD3 AMZ1
ANGPT4 ANK2 ANK3 ANKFY1 ANKRD13D ANKRD44 ANKS6 ANO2 ANO4 ANPEP ANXA2 ANXA2P2 ANXA3 AOX3P AP1G1 AP2A1 APBA2 APH1B APOBR ARAP1 AREL1 ARHGAP1 ARHGAP22 ARHGAP28 ARHGAP31
ARHGAP32 ARHGAP40 ARHGAP42 ARHGAP8 ARHGEF10 ARHGEF16 ARL9 ARMC7 ARNT2 ARRB1 ARSB ASCL3 ASGR2 ASMT ASPHD1 ASPHD2 ATF3 ATG2A ATG7 ATP13A2 ATP13A4 ATP2B2 ATP8B2 ATPSCKMT ATXN1L
AXL AZI2 B3GALT5 B4GALNT3 B4GALT4 BAG3 BBC3 BCAR3 BCAS1 BCL6 BCO1 BEGAIN BEST1 BFSP1 BNIP2 BNIP5 BORCS7 BPIFB4 BPIFC BRI3BP BRINP1 BRSK2 BSND C1QTNF6 C1S
C2CD4C C3 C8A CABIN1 CACNA1D CACNA1S CACNA2D2 CACNB1 CACNB2 CACNB4 CACNG4 CACNG7 CALD1 CAMK1 CAMK2A CAMK2B CAMKK2 CAPN8 CARD11 CARD14 CARMIL1 CARMN CARTPT CASZ1 CATSPER1
CATSPERT CBLN4 CCDC121 CCDC13 CCDC141 CCDC150 CCDC170 CCDC187 CCDC33 CCDC62 CCDC63 CCDC9B CCL27 CCL5 CCP110 CCSER2 CCT5 CD177 CD19 CD209 CD244 CD27 CD4 CD5 CD72
CD74 CD84 CD8B CD8B2 CD99L2 CDA CDC23 CDC42SE2 CDCA7L CDH13 CDH22 CDH23 CDH26 CDH4 CDH6 CDK1 CDK14 CDK15 CDK18 CDKAL1 CDR2L CDS1 CEACAM18 CEACAM20 CELF2
CELF5 CEP164 CERKL CFAP251 CFAP43 CFAP73 CHD3 CHD4 CHD5 CHIA CHRNB2 CIC CIMIP4 CLASP1 CLDN10 CLDN17 CLDN4 CLIC1 CMA1 CMKLR1 CMTM4 CNST CNTN4 COBL COL11A2
COL15A1 COL23A1 COL24A1 COL26A1 COL4A1 COL4A2 COL6A5 COLQ CORO1C CORO6 CORO7 COTL1 COX19 CPA6 CPNE5 CPXM2 CRACD CREB3L2 CRISPLD2 CRTC1 CRYBA4 CRYBB1 CRYBB2 CRYBB3 CSGALNACT2
CSPP1 CST12P CTTN CTTNBP2 CUX2 CWH43 CYP11B1 CYP11B2 CYP2B6 CYP2C18 CYP2C19 CYP2C9 CYP2W1 CYP3A43 CYP3A5 CYP4F3 DAAM2 DAGLB DAO DAPL1 DAW1 DBH DCDC2C DCLRE1C DCPH1
DCST1 DCSTAMP DDAH2 DENR DESI2 DEUP1 DFFA DGKI DHCR7 DHRS3 DHX16 DHX37 DISC1 DISP2 DIXDC1 DKK4 DMBT1 DMBX1 DMKN DMRT2 DNAH10 DNAI2 DNAJA3 DNAJC11 DNER
DNMT3L DOCK1 DOK7 DOP1B DPH2 DRAXIN DRP2 DTD1 DUS1L DUS2 DUSP15 DYNC2I2 E2F7 ECE1 ECI2 EDDM13 EDEM2 EFCAB6 EFNA2 EFTUD2 EGR2 ELFN2 ELN EMC1 EMILIN2
EML1 EML4 ENO1 ENOX1 ENPEP ENPP7 ENTPD7 EPHA3 EPHB1 EPHX4 ERBB2 ERC2 EREG ERFL ERG ERG28 ERGIC2 ERICH3 ERRFI1 ESPN EVC EVC2 EXOC2 EXOC3L2 EYA2
EYA3 F12 FABP12 FADS6 FAM149A FAM168A FAM181A FAM184A FAM20A FAM221A FAM234B FAM241B FAM78A FANCA FBH1 FBLN2 FBLN7 FBXL13 FBXL16 FBXL2 FBXO24 FBXW12 FBXW4 FBXW8 FCGBP
FCGRT FCN1 FCN2 FER1L6 FES FETUB FGD2 FGF3 FGF4 FGFR1 FGFR3 FH FHIP1A FIGN FKBP5 FKBP9 FLACC1 FLRT1 FMO1 FMO2 FNDC5 FNIP1 FOCAD FOLR2 FOLR3
FOXI3 FOXK1 FOXN3 FRMD4A FTCD FTL FUT7 FXYD1 FXYD5 FXYD6 FXYD6P3 FXYD7 G6PC1 GAB1 GAL3ST1 GALNT15 GALNT2 GAREM2 GAS7 GCK GCM2 GDE1 GDF2 GGT1 GGT2P
GGT3P GGTA1 GGTLC1 GGTLC2 GGTLC3 GIPC1 GIPC2 GJA4 GJD4 GLIS3 GLP1R GLYAT GMPR GNA11 GNA12 GNA15 GNAO1 GNB5 GNG2 GNG7 GNL2 GPATCH2L GPD1 GPR156 GPR179
GPR18 GPR20 GPR26 GPR4 GPR45 GPR61 GPR88 GPRC5B GRAMD1A GRAMD4 GREB1 GRIA1 GRIN1 GRIP1 GRK3 GRM4 GRP GSTM2 GXYLT1 GZMM H1-2 HAP1 HAS1 HAVCR1 HBA1
HBA2 HBQ1 HDHD3 HEBP1 HECW2 HELQ HIGD1B HIRA HIVEP3 HK1 HMCN2 HMGB4 HMGN1 HOTTIP HOXA11-AS HOXA13 HOXB6 HOXB7 HP HPN HPR HRH2 HS1BP3 HS6ST1 HSD17B13
HTR6 HUS1B HYDIN IARS1 IFFO1 IFIT3 IFT22 IGF1R IGF2BP2 IGFBP4 IGHE IGHG1 IGHG2 IGHG3 IGHG4 IGSF21 IGSF23 IGSF8 IKBKB IL11 IL11RA IL13 IL15 IL18R1 IL18RAP
IL20RB IL27 INA INO80C INPP4B INPP5E INSC IPO13 IQCF5 IRAG1 IRAG2 IREB2 IRF5 ISOC2 ITGA10 ITGA3 ITGAX ITGB3 ITGB4 ITGB6 ITLN1 ITLN2 JADE2 JAZF1 KAT6B
KAZN KBTBD12 KBTBD7 KCNA2 KCNAB2 KCNB1 KCNC1 KCND3 KCNG1 KCNG4 KCNIP3 KCNK16 KCNK9 KCNMA1 KCNN3 KCTD10 KCTD13 KDM4B KIAA0753 KIAA1958 KIAA2012 KIAA2013 KIF19 KIF1A KIF7
KIFBP KIRREL3 KLHDC7A KLHL18 KLHL2 KLHL26 KLHL40 KLK13 KLK5 KMO KRT5 KRT7 KRT77 KRT81 KRT83 KRT86 LAPTM5 LDC1P LEFTY1 LEFTY2 LEPR LGALS3BP LGI4 LHX6 LIMK2
LMAN1 LMNA LMNTD1 LONRF2 LPAR3 LPCAT1 LPCAT2 LPCAT2BP LPCAT4 LRIG2 LRPAP1 LRPPRC LRRC1 LRRC17 LRRC58 LRRFIP1 LSP1 LSS LTBP1 LY6D LY6G6F MAD2L2 MAK MAML3 MAN1C1
MAP10 MAP3K1 MAP3K14 MAP4K4 MAPKAP1 MARK4 MBD2 MBP MCF2L MCM3AP MDGA1 MDM4 MEAF6 MEGF6 MEIG1 MEIS3 MEIS3P1 MEIS3P2 MFAP2 MFSD6L MGAT5B MGST2 MIA3 MICAL3 MICALL2
MICOS10-NBL1 MIER2 MIGA1 MIR1199 MIR22 MIR22HG MIR326 MIR346 MIR491 MIR598 MIR7-3 MIR802 MIR876 MIR99A MIRLET7C MISP3 MLF2 MLKL MLXIPL MMP2 MMP9 MMS22L MPPED1 MRAS MREG
MRGPRF MRGPRG MRO MROH3P MSC MTMR3 MTO1 MTPAP MTUS1 MUC2 MUC20 MUC4 MUC6 MYBPC1 MYBPC2 MYBPC3 MYH14 MYL12A MYL12B MYL2 MYO18A MYO1H MYO6 MYOM2 MZF1
NAAA NADSYN1 NAV2 NAV3 NBL1 NCF4 NCOR2 NDEL1 NDFIP2 NDRG4 NDUFAB1 NECAB3 NES NEUROD1 NFAM1 NFASC NGFR NMRK2 NOC3L NOD2 NOL4L NOTCH1 NOTCH4 NPFFR1 NPHS1
NPLOC4 NPNT NPY5R NQO1 NR3C2 NRDC NRXN1 NSMAF NT5C2 NUP188 NWD1 OAS1 OAS3 OCM OCM2 OIT3 OLFM1 OMP OPALIN OR10G3 OR2A14 OR4D10 OR52E6 OR52E8 OR56B1
OR8B12 OSBPL10 OSBPL5 OTOP2 P2RX4 P2RX7 P2RY2 P3R3URF PABPN1L PAK5 PALM2AKAP2 PALM3 PARD3 PARP4 PARVG PAX5 PBX4 PCDH15 PCDHGA8 PCNT PCNX2 PDCD1LG2 PDCD4 PDCD5 PDE10A
PDE2A PDE9A PDLIM5 PDZD7 PECAM1 PGBD5 PHACTR1 PHACTR3 PHLDB2 PHLPP1 PHYHD1 PI16 PID1 PIEZO1 PIK3C2G PKP4 PLA2G1B PLCD3 PLCD4 PLCG2 PLCH2 PLEKHA6 PLEKHB1 PLIN2 PLK5
PLOD1 PLPP2 PM20D1 PMEPA1 PMP22 PNLIPRP2 PNPLA6 PODN POLR2A POLR3H POMP PON1 POP1 POR POSTN POU6F1 PPEF2 PPFIA3 PPP1R21 PPP1R3G PPP2R5A PPP2R5C PPP3CA PPP4R1 PPP5C
PPP6R1 PPY PRAP1 PRCD PRDM14 PRDM16 PRELP PREX1 PRG4 PRIMA1 PRKAG2 PRKAG3 PRKAR1B PRKCB PRKCG PROC PROK1 PROM2 PRR36 PRRX2 PRSS37 PRSS42P PSAPL1 PSMC6 PSMD3
PSPH PTCH2 PTGR2 PTP4A3 PTPA PTPRE PTPRU PXYLP1 PZP QSOX2 RAB12 RAB17 RAB3GAP2 RAB3IL1 RAB5IF RAB7B RABGEF1 RALGDS RAP1GAP RAPGEF2 RAPSN RASA3 RASGEF1B RASSF2 RASSF9
RBFOX3 RBM20 RBM47 RBMS2 RBMS3 RCOR3 RD3 RELN RGS10 RGS22 RGS3 RHCG RHOU RIMS3 RIPOR3 RLBP1 RMND1 RNASET2 RND1 RNF212 RNF216 RNF220 ROCK1 RPL14 RPL6
RPRD2 RPS27 RPS6KC1 RRAD RUNX1 S1PR3 SACK1A SACS SAMD7 SC5D SCARB1 SCGB1A1 SCN1A SCN5A SCN7A SDC3 SDR42E1 SDR42E2 SEC14L3 SEC14L5 SEC16A SEC16B SEC23B SEC31A SEC61B
SEL1L3 SEMA4A SEMA4D SEMA4G SEMA5B SENP5 SEPTIN8 SEPTIN9 SERPINB1 SERPINB7 SERPIND1 SEZ6L2 SFTPB SFXN3 SGCE SGIP1 SGMS1 SGSM1 SGTA SH3BGR SH3TC1 SHANK1 SHC2 SHCBP1L SIGLEC1
SIGLEC14 SIGLEC15 SIGLEC24P SIGLEC5 SIGLECL1 SIPA1L3 SLAIN1 SLC10A4 SLC13A4 SLC15A5 SLC18B1 SLC1A3 SLC22A8 SLC25A21 SLC25A48 SLC26A3 SLC26A5 SLC29A1 SLC2A10 SLC2A12 SLC2A9 SLC30A10 SLC34A1 SLC35F3 SLC36A3
SLC38A10 SLC38A8 SLC44A5 SLC4A1 SLC5A11 SLC60A2 SLC6A6 SLC7A1 SLC8B1 SLC9B1 SLC9D1 SLIT1 SMTNL2 SMYD1 SNAP25 SNRNP200 SNX10 SNX14 SNX29 SNX29P2 SOAT2 SORCS2 SOX8 SP110 SP6
SPAAR SPACA3 SPACDR SPAM1 SPATA1 SPATA19 SPINK2 SPON1 SPON2 SPSB1 SREK1 SRGAP3 SRI SRRM3 SSH1 SSTR3 ST3GAL3 ST6GAL1 ST6GALNAC1 ST6GALNAC3 ST7 ST7L ST8SIA2 STAB2 STMN4
STMND1 STON1 STON1-GTF2A1L STX16 STXBP3 SUCLA2 SUGP2 SULT2B1 SULT4A1 SUN1 SUN2 SV2B SWSAP1 SYNGAP1 SYNPO SYNPR TACC1 TACC2 TACO1 TANGO6 TAOK3 TAP2 TBATA TBC1D1 TBC1D19
TBC1D24 TBC1D8 TBCD TCF4 TCL1B TCTN1 TDRD7 TDRP TEC TECPR1 TENT4B TESK1 TET1 TEX36 TFAM TFEB TG TGFA TGFBI TGM4 THEM5 TIMM10B TIMP2 TJP2 TLCD2
TLE2 TLL1 TMC3 TMC6 TMCC3 TMED6 TMEM115 TMEM117 TMEM119 TMEM120B TMEM132C TMEM143 TMEM144 TMEM160 TMEM163 TMEM178B TMEM190 TMEM219 TMEM229A TMEM235 TMEM238 TMEM270 TMEM44 TMEM45B TMEM74B
TMIGD3 TMPRSS6 TNFAIP2 TNFRSF18 TNFSF9 TNKS TNNC2 TNNT2 TNNT3 TNRC18 TNS1 TOGARAM2 TOMM7 TP73 TPBGL TPD52 TPH2 TPO TPPP3 TPSAB1 TPSB2 TPSG1 TPST1 TRAF5 TRAK1
TRAPPC11 TRAV30 TRAV34 TRAV4 TRIB2 TRMT10B TRPM1 TRPM5 TRPV4 TSC22D1 TSG101 TSHZ2 TSLIG3A TSPAN1 TSPAN10 TSPAN18 TSPAN32 TSPEAR TTC12 TTC17 TTC29 TTC39A TTC7A TTLL2 TTYH1
TUB TUBA1A TUBA1B TUBB1 TUBGCP3 TWF2 TXNDC11 UBA2 UBE2C UFL1 UNC13A UNC79 UPK2 UPK3B UPK3BL1 UPP2 USP10 USP46 USP6NL UTP6 UTS2 VANGL2 VASN VAV1 VAV2
VDR VEPH1 VPS13D VPS35L VPS39 VSIG10L VSTM2A VWA3A VWA3B VWA5B1 WBP1L WFDC11 WFDC8 WFDC9 WHAMM WNT3 WNT3A WNT7A WTIP XAF1 XKR6 XPNPEP1 YBEY ZBTB32 ZBTB46
ZBTB47 ZC3H15 ZC3H7A ZDHHC11 ZDHHC11B ZDHHC21 ZDHHC4 ZEB1 ZFAND2B ZFAT ZFC3H1 ZFHX4 ZFYVE28 ZGLP1 ZNF146 ZNF365 ZNF438 ZNF697 ZNF740 ZNF780A ZNRF1 ZPBP2 ZYG11B ZYX

Study: PMID:31015293
